INSYN1
Homo sapiens, Harmonizome dataset CM4AI KOLF21J CRISPRi Gene Perturbation Atlas

inhibitory synaptic factor 1 (NCBI Entrez Gene Database, 388135)

Set type: gene perturbation
Association: gene-gene perturbation associations by differential expression of gene A following perturbation of gene B
Measurement: gene expression by RNA-seq

Increased expression (282):
ERICH6, MAGEB17, SLC32A1, BMX, OR10A2, KCNG2, DMRT1, C11orf16, GDA, C9orf152, NME8, PARP15, TNFRSF19, UBXN10, NOX3, ZNF593OS, CHP2, C20orf204, ZCCHC18, TMPRSS11A, CLIP4, PENK, PCDHB9, CXCL16, ERVW-1,
OTOF, OLFM4, MUC5B, OLIG3, FAM3A, RXFP2, SLC16A11, NANOS3, CX3CL1, TBX15, RASSF10, PEAR1, CYP4A11, CXorf65, RSPO3, GABRA4, ADTRP, OXT, MMP28, HMX1, CORO6, ADH6, MPL, SULT6B1, CCNYL1,
HES2, SPAG8, TP53INP2, PLK5, C8orf74, ASPG, SLC23A3, LYNX1, REN, UNC45B, ANKRD34B, UBE2U, F7, TMEM217, ZNF324B, KCNE4, CD68, CX3CR1, PANO1, WDR87, MDFIC2, TMPRSS4, SMPX, CFC1, SELL,
FAM90A20, GATA1, SDR16C5, ACE2, OR10AG1, IL1RN, TMPRSS7, C1QTNF9B, TBC1D3L, H3C14, OR52P1, IQCN, IHO1, FNDC11, H1-8, DEPP1, AVPR1B, SIM1, RD3, MPPED1, VCX3B, PGA5, NKX2-6, FOXD1, SCRG1,
TBX21, SRL, FER1L6, TPBGL, XPNPEP2, NR1H4, CARD16, PTPRH, BIK, TSGA10IP, TACR2, CNTFR, S100B, EXOC3L4, MYOT, KCNT1, SIM2, CACNA1S, PTP4A1, CD79A, MAP3K7CL, SMCO3, IHH, CSF2RB, HAMP,
NLRP14, B4GALNT1, DNAH12, SPHKAP, HTR1B, CRYBB3, PLD6, FNDC1, ACOX2, FIGLA, CEACAM16, IDI2, PLA2G4D, PMP2, LRRC36, MORC1, IP6K3, VWA3A, MAP3K19, ACSBG2, IFITM5, CCL15, EGR3, ZC3H11D, FAM219A,
ANKRD20A1, PLA1A, FBXO43, PCDHA13, WNT7A, PTPN20, NT5DC1, AMH, WFDC6, HMGCS2, TDRD10, ARG1, ARL13A, LY96, VSTM1, PCDHA11, PSG9, ACKR3, TAS2R46, TTC24, TTC22, PGM5, EMX2, MSANTD1, SDSL,
PLA2G5, TMEM45B, ZNF831, SLC38A11, FAM81B, NRSN1, CYGB, ADAMTS18, CD34, ABRA, SLC36A2, CEACAM21, SOX30, DUOXA1, ASAH2, CYP2C19, KCNJ15, LDLRAD1, LAMB4, DCAF8L2, C10orf105, LPAR5, MEPE, TMIGD3, DKK1,
PUS10, TBC1D9, ASB2, MRPL40, TMSB15A, VRTN, CXCL12, HSD17B14, RMP24, NSD3, NFE2L2, TRIM59, SOCS1, TMED6, LRRC55, CRIP2, H4C1, CDKN3, SLC16A6, TMEM82, LOXL4, RASA4B, NCCRP1, BIN3, DYNC2LI1,
SMAD7, TRIM38, HNRNPA2B1, SELENOS, WIPF3, TAB1, CALB1, MAPK4, SLC12A2, UBE2Q1, SLC8A2, ZNF341, OR2B6, TNC, TSKS, AGT, RNF112, NDUFS3, APOO, FANCM, FEZF1, DNTTIP1, SH2D3C, PCDHGA12, BCO2,
LDHD, PPEF1, FDXACB1, ITPRID1, UNK, CNTN5, FRMPD1, MMP21, PCDHA4, TTI1, GPR137B, SLC25A4, ANOS1, CADPS, MTCL3, ZC3H12C, MTMR6, UBE2K, CAPG, ZNF732, SESTD1, RNF38, TDP1, DYNLT1, RAD51D,
BCL2L1, UNC119, TRIM66, DAZAP1, MRPS9, CIART, RETREG1

Decreased expression (101):
PYY SPATA18 B9D2 SLC10A1 ZCWPW1 SRRM5 BARX1 DUS3L LGALS9 STRIT1 ZNF436 BTN3A3 ST8SIA4 MS4A12 SYCP1 F10 LAMA4 NPSR1 ADAM33 NPIPA6 RELN C1QTNF12 SAP25 CCDC63 ESRRB
THRSP MGARP ZNF699 NPIPA2 SIX1 ZNF25 GAL UBE2D2 GRM1 ARHGEF39 DNAH17 CNOT7 ALG14 KIRREL1 PLXDC1 SIRT2 SEPTIN4 SERPINE3 PTAFR WDR5B GNAS DCAF11 CFAP418 ELP2 TMEFF2
GPER1 UBE2M RIPOR1 MEX3C IL18 PPP1R17 PLEKHG4 SLC25A17 IQCH GGT7 F13A1 SLC34A2 INTS7 RAB17 APOBEC3D ARHGEF35 EBAG9 TRIB2 MED28 MON2 LRRK1 OARD1 CYP27A1 NGDN NFRKB
THOC7 LPAR4 RMND5A HDGF DHX8 ASB13 ZC3HAV1 WDR70 SNRPA SMC4 RNASEH2A GRB10 SKAP2 NPHP4 CASP2 DUSP18 LLGL2 SEMA5A FBXO44 TVP23C PTK2 XPC PBK MEST TMEM220
ZNF713
